Organism: Homo sapiens
Source: Enrichr library RNAseq Automatic GEO Signatures Human
Set type: genes differentially expressed between conditions of a GEO RNA-seq study

Up-regulated or higher (250):
AADACP1, ABCG1, ABHD12B, ABHD4, ABTB2, AIM2, AKR1B10, ALPK3, ANKRD10, ANXA9, AOC2, AOC3, APOL3, APOL6, AQP3, AREG, ASB16, ATF3, ATP6V0A4, ATP6V0D2, AVIL, BAMBI, BCL2L11, BMF, BSDC1,
BTG2, BX004987.1, C22orf42, CALCOCO1, CARD6, CBX4, CCN3, CCND2, CDH1, CEACAM1, CFAP161, CHST3, CLDN23, CMKLR1, COL17A1, COL20A1, CRISPLD2, CRY2, CSF1, CSRNP2, CTH, CTRB2, CYB561D1, CYP1A1, DGCR8,
DISP3, DLL1, DLL4, DLX3, DTX4, DUOX1, DUOX2, DUOXA1, EEF1AKMT3, EEIG1, EGLN3, ELF3, EXO5, FAM222A, FAM43A, FGFR3, FOSB, FRMD8, FZD4, FZD7, FZD8, GABARAPL1, GBP2, GBP4, GCC1,
GJB5, GLP2R, GLUL, GPNMB, GPR15, GPRC5D, H2BC15, H2BC21, H2BC4, H4C8, HELZ2, HERC6, HERPUD1, HES2, HEXIM1, HEY1, HHLA1, HKDC1, HOXC8, HSPA1A, HSPA6, HSPB8, ID2, ID4, IFI44,
IFI44L, IFIH1, IFIT1, IFIT2, IFIT3, IL16, IL27RA, IL33R, ITGA10, ITGA8, JDP2, JOSD1, KIAA1614, KLHL21, KLRC2, LBH, LCK, LINC00431, LIPH, LRRC8E, LURAP1L, LYPD8, LYSMD4, MAFK, MAGEC2,
MAP1A, MAP3K8, MED29, MEGF6, MINDY1, MRNIP, MTUS2, MX1, MX2, NATD1, NDRG1, NDST2, NEDD9, NPC1L1, NR4A1, OAS1, OAS2, OASL, PARP6, PCDH1, PCDHB15, PI16, PIGV, PLPP5, PRICKLE3,
PRSS23, PTGS1, PTK6, PYGM, QRICH2, RASD1, RASL11B, RBM15, RCAN1, RGS2, RHOB, RND1, RNF19B, RP1-131F15.2, RP11-331F4.4, RP11-43F13.1, RP11-443P15.2, RP11-456P18.2, RP11-566K11.2, RP11-95M15.2, RP4-730K3.3, RTL3, RTL5, SEMA6C, SERPINE2,
SH2D1B, SIDT1, SLAMF7, SLC12A7, SLC12A8, SLC1A3, SLC29A3, SLC2A11, SLC2A3, SLC37A1, SLC6A12, SLC6A8, SMAD6, SMIM31, SMPD3, SNAI1, SNX33, SPTB, SRXN1, SSTR2, STX3, TADA2B, TAF9, TCIM, TCN1,
TENT5A, TENT5C, TEX13C, THEMIS2, TK2, TLCD2, TM4SF1, TM4SF18, TM4SF19, TMEM106A, TMEM268, TMEM80, TP53AIP1, TP53INP2, TPBG, TRAF1, TRIM21, TRIM45, TRIML2, TRPV1, TSC22D3, TSPYL2, TTC32, TXNIP, ULBP2,
ULK1, UNC5B, VAMP1, VASN, VGLL4, WHRN, WNT11, WNT9A, ZBED10P, ZBTB7C, ZCCHC24, ZFYVE1, ZKSCAN4, ZNF114, ZNF30, ZNF333, ZNF350, ZNF503, ZNF552, ZNF563, ZNF587B, ZNF600, ZNF665, ZSWIM1, ZSWIM4

Down-regulated or lower (250):
LMNB2, GLI2, CETN3, GTF2F2, CCBE1, ARHGEF9, NCAPG, CAD, MTHFD1, CPSF3, TXNDC5, GANAB, SKA2, SLC25A23, HNRNPH3, LDAH, MCUB, FAM171A1, REEP1, SPA17, KIF18B, CDKAL1, IQGAP3, PAICS, AIF1L,
ATP8B3, APIP, HSPG2, MCAM, CHCHD3, FOXRED2, KIF4A, CTNNAL1, PCLAF, ZCCHC12, ZNF76, U2AF2, SFXN2, KIAA0319L, NDC80, CDCA4, PUM3, RBBP7, OXCT1, FANCC, LIAS, SUN2, CENPI, LRRFIP2, RBMX,
PIMREG, TMEM71, MAPKAP1, RRP15, KIF20A, ERGIC1, PDSS1, TARDBP, VEPH1, YBX1, SDC3, CCNB1, RAD51B, KPNA2, ADGRA2, PSMD1, SPARC, CCT2, SF3B3, LYPD6, PLBD2, RRM1, SRSF2, MSI2, PFKM,
PCYOX1L, NIPSNAP1, HNRNPL, CDH4, LRP5, PRKACA, STMP1, PRTFDC1, RP11-673C5.1, SDCCAG8, CD99L2, CDKN3, DENND1A, CERK, FSTL1, ERMAP, CTSC, MPP4, APLF, ESYT1, LMNB1, NFATC2, SNX5, CMTM1, MRRF,
HMGN2, KCNAB3, LDHA, SKIC8, SLC37A4, CDK5RAP2, DDX50, HPRT1, ACTL6A, MYO19, EXOC4, FADS2, EXOSC2, PCCB, NUP210, EZH2, NEURL1B, FAF1, TPM3, SORD, PIF1, ADCY3, RTEL1, KIF2C, TRIM14,
GSTA4, ATXN10, FANCA, ANP32E, STX2, PTMA, PRC1, PPP2R2C, LOXL2, KRCC1, WDR76, NPM1, CCNB2, CBX3, HMGB2, HNRNPA2B1, HYOU1, DCHS1, MACROH2A1, RIMS3, RASA3, HNRNPDL, NBEAL2, SPC25, SNCAIP,
EEF1AKMT2, TPX2, NUCLEOLIN, PLK1, CLMN, GRIK4, TRIM66, MRC2, COL4A2, GPR4, TYMS, CGN, NRDC, CENPU, CCDC85C, ODC1, MTHFD1L, HDAC6, TCP1, SLC9A8, DCAF4, HNRNPA1, HNRNPUL1, CDCA8, RBM3,
SRSF7, RAPGEFL1, ADSL, TRAPPC9, TDP1, BCKDHB, ACO1, ACAT2, SMS, RHOU, TPGS2, ADK, GNB1, CSPG4, XXYLT1, APEH, HMGB1, AURKA, PARP1, NOMO1, LIG1, SLC25A13, HNRNPA3, LARP4B, RSU1,
GMPS, MAGOHB, COPG2, HNRNPD, TGFBI, TP73, ZNF239, CTPS1, ODF2, DESI1, FARSB, NUDT3, ENOSF1, C12orf75, DENND2A, SCFD2, CDCA7L, SCMH1, RRM2, HJURP, OPN1SW, CDKL1, MCM6, MLH1, ZRANB3,
MMS19, STK39, RFT1, HADH, C1orf21, POLE2, CCDC34, SPAG5, FANCI, NUP37, GGCX, SRSF3, ZWINT, HNRNPM, KNSTRN, MEGF8, TRIP13, GALNT2, P3H2, CBX5, BBS4, NAGA, FAM216A, SH3RF3, ALDH7A1

Gene list: Prolyl Hydroxylase Adenylosuccinate Lyase GSE136414 1
Study: GSE136414
